CPC020 PC3 24H-mestinon-10.0
Homo sapiens, Enrichr library LINCS L1000 Chem Pert

Set type: genes differentially expressed after treatment with a drug or compound
Resource: https://clue.io/

Up-regulated or higher (2):
- CD55 (CD55 molecule (Cromer blood group))
- NYX (nyctalopin)

Down-regulated or lower (4):
TICAM1, CFLAR, RAI14, KCNK5
